chlorcyclizine-3893
Homo sapiens, Harmonizome dataset CMAP Signatures of Differentially Expressed Genes for Small Molecules

Set type: small molecule perturbation
Association: gene-small molecule associations by differential expression of gene following small molecule perturbation
Measurement: gene expression by microarray

Increased expression (100):
ADRA1D, ALLC, ARC, ATF3, ATP2B2, ATPAF2, BHLHE41, CBARP, CD300C, CDH8, CEP112, CLIP1, CNTN1, COL4A2, CPEB3, CPNE7, CST4, CTSE, CTSZ, CYLC1, CYLD, DDIT3, DLC1, DOP1B, DUSP1,
EGR1, EGR4, EHD2, FGD1, FGFR1, FOS, FOSB, FSCN3, GEM, GFER, GNL1, GPR137, GRAMD1C, GSDMB, GSK3A, H3C2, HAMP, HBEGF, HCAR3, HCN4, HEMK1, HTR2C, ICAM1, IGLJ3, INHBE,
JUN, KCNAB2, KCNJ5, LAT2, LDB3, MAFF, MEF2C, MINAR1, MOB3B, NEB, NIBAN1, NKX2-2, NR4A1, NUPR1, PBXIP1, PCDHGA3, PKNOX1, PPP1R14D, PPP1R15A, PRAMEF12, PRLH, PSG4, PXDC1, RFPL1S, RNF125,
RPS4Y1, S100A7, S100A8, S100A9, SATB1, SERPINA1, SIM2, SPRR1B, SRSF7, SSX3, TAF7L, TENT5C, TM4SF1, TMEM242, TMPRSS4, TPMT, TRIB2, TUBA4B, UPF3A, USP46, WNT5A, XAF1, ZBTB17, ZNF3, ZZEF1

Decreased expression (97):
- SMARCD3 (SWI/SNF related BAF chromatin remodeling complex subunit D3)
- RPL10L (ribosomal protein L10 like)
- PPARG (peroxisome proliferator activated receptor gamma)
- BIRC7 (baculoviral IAP repeat containing 7)
- AKAP12 (A-kinase anchoring protein 12)
- ONECUT2 (one cut homeobox 2)
- FARP2 (FERM, ARH/RhoGEF and pleckstrin domain protein 2)
- SLC7A2 (solute carrier family 7 member 2)
- TDRD1 (tudor domain containing 1)
- CD3D (CD3 delta subunit of T-cell receptor complex)
- APLP1 (amyloid beta precursor like protein 1)
- LMTK2 (lemur tail kinase 2)
- C5AR2 (complement C5a receptor 2)
- PRAMEF11 (PRAME family member 11)
- CDK6 (cyclin dependent kinase 6)
- FAM86C1P (family with sequence similarity 86 member C1, pseudogene)
- MBNL3 (muscleblind like splicing regulator 3)
- GAMT (guanidinoacetate N-methyltransferase)
- H2AC13 (H2A clustered histone 13)
- VIPR1 (vasoactive intestinal peptide receptor 1)
- FGL1 (fibrinogen like 1)
- DMTN (dematin actin binding protein)
- KBTBD11 (kelch repeat and BTB domain containing 11)
- FBXW4P1 (F-box and WD repeat domain containing 4 pseudogene 1)
- C8orf44 (chromosome 8 putative open reading frame 44)
- SPTBN2 (spectrin beta, non-erythrocytic 2)
- RNF2 (ring finger protein 2)
- ZNF446 (zinc finger protein 446)
- GMPR (guanosine monophosphate reductase)
- CUZD1 (CUB and zona pellucida like domains 1)
- POLR1F (RNA polymerase I subunit F)
- RALGPS2 (Ral GEF with PH domain and SH3 binding motif 2)
- KCNK5 (potassium two pore domain channel subfamily K member 5)
- ECE1 (endothelin converting enzyme 1)
- CAMK1 (calcium/calmodulin dependent protein kinase I)
- PITPNM1 (phosphatidylinositol transfer protein membrane associated 1)
- NPPA (natriuretic peptide A)
- INCENP (inner centromere protein)
- LIME1 (Lck interacting transmembrane adaptor 1)
- CCDC121 (coiled-coil domain containing 121)
- ERO1A (endoplasmic reticulum oxidoreductase 1 alpha)
- APBB3 (amyloid beta precursor protein binding family B member 3)
- SELL (selectin L)
- PRSS53 (serine protease 53)
- MUC3A (mucin 3A, cell surface associated)
- CTC1 (CST telomere replication complex component 1)
- UBQLN4 (ubiquilin 4)
- POM121 (POM121 transmembrane nucleoporin)
- CENPO (centromere protein O)
- GLB1L (galactosidase beta 1 like)
- ZNF804A (zinc finger protein 804A)
- STX1A (syntaxin 1A)
- EGFL7 (EGF like domain multiple 7)
- GPR27 (G protein-coupled receptor 27)
- GBP2 (guanylate binding protein 2)
- GLS2 (glutaminase 2)
- ZKSCAN3 (zinc finger with KRAB and SCAN domains 3)
- MMP2 (matrix metallopeptidase 2)
- WNT16 (Wnt family member 16)
- GFI1 (growth factor independent 1 transcriptional repressor)
- WDR4 (WDR4 tRNA N7-guanosine methyltransferase non-catalytic subunit)
- XAB2 (XPA binding protein 2)
- PMCH (pro-melanin concentrating hormone)
- HTR1E (5-hydroxytryptamine receptor 1E)
- ERCC2 (ERCC excision repair 2, TFIIH core complex helicase subunit)
- B3GALT4 (beta-1,3-galactosyltransferase 4)
- KCNS1 (potassium voltage-gated channel modifier subfamily S member 1)
- LSM14B (LSM family member 14B)
- AFAP1 (actin filament associated protein 1)
- DEPDC5 (DEP domain containing 5, GATOR1 subcomplex subunit)
- SUZ12P1 (SUZ12 pseudogene 1)
- OTUB2 (OTU deubiquitinase, ubiquitin aldehyde binding 2)
- H1-3 (H1.3 linker histone, cluster member)
- POMT2 (protein O-mannosyltransferase 2)
- NPFFR1 (neuropeptide FF receptor 1)
- FAM120C (family with sequence similarity 120 member C)
- PLCD1 (phospholipase C delta 1)
- RHPN1-AS1 (RHPN1 antisense RNA 1)
- MAPK10 (mitogen-activated protein kinase 10)
- ZNF239 (zinc finger protein 239)
- ARHGEF17 (Rho guanine nucleotide exchange factor 17)
- PCDHGA8 (protocadherin gamma subfamily A, 8)
- GPX2 (glutathione peroxidase 2)
- TM6SF1 (transmembrane 6 superfamily member 1)
- LYL1 (LYL1 basic helix-loop-helix family member)
- ANKEF1 (ankyrin repeat and EF-hand domain containing 1)
- ANP32A-IT1 (ANP32A intronic transcript 1)
- METTL8 (methyltransferase 8, tRNA N3-cytidine)
- KLK8 (kallikrein related peptidase 8)
- TSC22D4 (TSC22 domain family member 4)
- ARHGAP11A (Rho GTPase activating protein 11A)
- PTPRS (protein tyrosine phosphatase receptor type S)
- WDR76 (WD repeat domain 76)
- ZNF492 (zinc finger protein 492)
- SCGB2A2 (secretoglobin family 2A member 2)
- NECTIN3 (nectin cell adhesion molecule 3)
- SECTM1 (secreted and transmembrane 1)
